Unfolded Matrix Pre-Rna Processing GSE75247 1
Homo sapiens, Enrichr library RNAseq Automatic GEO Signatures Human

Study: GSE75247
Set type: genes differentially expressed between conditions of a GEO RNA-seq study

Up-regulated or higher (250):
RP11-1212A22.1 PTPN2P2 HERPUD1 ERRFI1 FAM194C GKAP1 CLHC1 RIMKLA FAM53C ATF3 GDF15 SLC1A3 EIF2S2 UBC RAB7B TRIB3 PKD1 ZNF711 SKA1 MYO5B L3MBTL3 IL20RB ZNF48 TSGA10 RP11-495P10.9
FAM227A ADM2 VAPB ALPK2 ETV5 HSPA4L CHIC2 PCED1B TSLP DNAH1 PLAC8L1 CDKL3 DDR2 RFESD CHAC1 KLHL12 ZNF473 RPL37 ANKRD11 PELO ECM2 MIA2 JDP2 PID1 C2orf42
PRNP KRCC1 SSUH2 PSPH AZI2 NFIL3 RGPD2 GIN1 ZBTB21 MARK1 BAG3 NMNAT1 EIF1 SIAH2 HOXB9 KLHL3 DNAJB2 JMY DEDD2 RP11-326A19.5 AHSA2P VEGFA RNF41 ZCCHC8 FBXW10
BEND3P3 CEBPG IFIT2 HSPH1 AARS1 ZSCAN20 TUFT1 RP11-443P15.2 KIAA0408 OSBPL6 SLC6A9 PXK IL7R TYW3 ZNF419 EFCAB7 CYP39A1 KCTD11 TSPYL4 HSPA1A ZC3H6 CREB5 AEN RP11-389C8.1 ZDHHC11
CFAP43 TUBE1 HSPB8 SAXO2 NPIPB6 RP11-564D11.3 DNAJB1 NEB AKAP19 CFAP263 BEST1 SLC31A1 GRB10 ZFAND2A RFLNB AGTR2 HRH1 PSAT1 STC2 SUGT1 CLK1 BNC1 SLFN5 HSPA6 CCDC150P1
N4BP2L1 SURF6 PRDM6 CCN6 TTC6 PLCL1 RP11-385D13.1 THAP10 CMKLR2 NSMCE3 TYRP1 DNAJA4 C5orf34 JMJD6 PRPF38A DNAJB4 ZNF596 MXD1 DNAJA1 MAFG NPIPA1 AMY2B SLC10A5 RGS5 VLDLR
HSPA1B RFFL MARS1 SDR42E1 GARS1 BP-21201H5.1 LMAN2L MTHFD2 SCN8A TIGD4 GRPEL2 S100P NIBAN1 PMAIP1 DNAI4 ZNF558 BLTP3A TOM1L1 RNF144B PKNOX1 LRRIQ1 SH3BP2 DDIT3 RASSF9 ZFP69B
HSP90AA1 RHBDD1 ALDH1L2 TMEM154 ZNF594 PCK2 RP11-111F5.2 RPF2 ASPHD2 PLRG1 SLC10A5P1 AC079781.5 ASNS ACTRT3 ELOA3P KCNT2 ZNF674 GTF3C3 CENPL CTH RIT1 SLC7A1 PAX6 EIF1B GCNA
NAALAD2 AVIL PHF24 CCDC117 XBP1 CACYBP SLC33A1 MFAP3L UBE2H HSPA4 FBXW10B ZNF697 CARS1 SLC1A4 TXNL4B ARG2 GABRG1 KCTD15 HMOX1 GPT2 SMIM20 TSEN15 FGF21 CCDC127 TARS1
CEP120 SEMA6C GADD45A MATCAP2 KCNJ2 SEPSECS C5 DCAF4L1 CHORDC1 CSTF3 SCN4A ABCA11P MR1 APOLD1 THAP2 DNHD1 TUBB2B ULBP1 HSD3BP5 PDRG1 HOMER2 SESN2 LRATD2 DNAH10 KDM7A

Down-regulated or lower (250):
ABCA1 AC159540.14 ACKR3 ADAMTS1 ADAMTS15 ADGRA3 ADRA2A ADRB2 AFAP1 AKAP1 AMER1 ANAPC4 ANKRD33B ANKRD36 ANKRD36B ANKRD36BP2 ANKRD36C ARB2A AREL1 ARMCX2 ARRDC3 ATP8B1 AURKA BCL3 BHLHE40
BICD2 BMF BMP2 BMPER BRMS1L BTBD3 BTG2 C2CD2 CCL2 CCN3 CCNG2 CD83 CDH11 CDK12 CH507-42P11.8 CHSY3 CITED2 CPNE8 CRB1 CSNK1E CXCR4 DIPK1A DIPK2A DUSP7 EDN2
EEF2K ELF3 EPHA7 ERCC6L ETS2 FAM111B FAM13C FAT4 FBXO32 FBXO33 FBXO5 FOS FOXE1 FOXF1 FUS FZD4 GAS1 GCNT2 GET1 GLCE GLUL GPR18 GPR37 H1-3 HES1
HOOK1 HSPA8P4 HYAL2 ID2 IDI1 IGSF10 INSIG1 IRF2BPL ISL1 KIF3A KLF9 LDLR LGR4 LPAR6 LPCAT4 LYPD6 LYSMD1 LZTS2 MAP3K8 MAST4 MCTP1 MCTP2 MEIS1 MEOX1 MN1
MPP3 MRTFB MT-ATP6 MT-ATP8 MT-CO1 MT-CO2 MT-CO3 MT-CYB MT-ND1 MT-ND3 MT-ND4 MT-ND4L MT-ND5 MT-ND6 MT1E MTARC1 MTATP6P1 MTCL1 MTCO1P12 MUC16 MYLIP MYPN NAB2 NFATC2 NFKBIZ
NFYA NKTR NPTX1 NR2F1 NR4A1 NR4A2 NR4A3 NR6A1 OAT OLFM1 ONECUT2 OTULINL PAGR1 PANK1 PCDHAC2 PDE3A PDE4B PDK4 PIEZO2 PIK3C2B PIK3R3 PILRB PKDCC PLA2R1 PLK2
PLPP1 PLPP3 PPARGC1B PPP1R3C PRP4K PRSS23 PRTG PTMA PTPN3 PZP RAB3C RAB4A RALGAPA1P1 RASA2 RBM12 RBM15 RBM4B RDH10 RGCC RP11-1023L17.1 RP11-1264N5.1 RP11-556O9.4 RP11-646I6.3 RP11-712B9.6 RSRP1
RTL10 S100A4 SCAI SCN1A SCO2 SEMA6D SERTM1 SESN3 SFMBT2 SGK1 SIK1 SIN3A SKP2 SLC25A12 SLC7A2 SLC7A6 SLC9A2 SLF1 SLFN12 SLITRK6 SNAP25 SOCS3 SOX9 SPINK13 SQLE
SSTR1 STAG3L5P STARD9 STOX2 SUZ12P1 SV2B TAF1 TAS2R30 TAS2R46 TCIM TCP11L1 TEF TENT5A TFAP2A TGFB2 TGFBR1 TGFBR3 THBD THBS1 TM4SF1 TMEM131L TMEM245 TMT1A TNFAIP3 TNFRSF11B
TNS4 TOB1 TPT1P12 TRIB1 TRIM37 TROAP TSC22D1 TUBGCP5 TXNIP UBE2L2 UBE2Q2 UNC5D VAV3 VMP1 WNT5A ZBED6 ZBTB9 ZFYVE26 ZKSCAN2 ZNF284 ZNF462 ZNF512B ZNF823 ZNF827 ZYG11A
